Set: CPC004 HA1E 6H-niclosamide-10.0
Species: Homo sapiens
Database: Enrichr library LINCS L1000 Chem Pert
Set type: genes differentially expressed after treatment with a drug or compound
Resource: https://clue.io/

Up-regulated or higher (111):
ABCA5, ABCA6, ACAA2, ACSF2, ACTL7A, ACVR1B, ADAM23, ADAM28, ADCYAP1, AGRN, AHCYL2, ALG12, ALX3, AMIGO2, APEH, APOE, ARID1A, ATXN10, BCR, BDH2, BHLHE40, BIRC3, BLOC1S1, C5, C6orf47,
CA4, CASP1, CCDC144A, CCDC91, CCKAR, CDC45, CDH3, CDX1, CENPS, CHEK1, CLEC11A, CLIP1, CNOT3, COL1A1, COX7A2, COX7B, CPNE6, CPOX, CRBN, CSHL1, CTF1, CYP2R1, DAG1, DDIT4, DLEC1,
DPT, DTNA, ECD, ELOB, ERG, FBLN1, FOXRED2, GAPDH, GFAP, GRM4, GUF1, GYS1, HAVCR1, HDAC6, HESX1, HSD17B11, IDS, IFI44L, IL15, IL27RA, IL6ST, ILK, IPPK, KAZALD1, KCNK15,
KDM4B, KIF5C, KLHL27, LEPR, MAPRE3, MAT2A, NOTCH1, NPM1, NPM3, NR0B1, NR0B2, NR3C1, NRG1, OGT, PLA2G2E, PLS1, PPP1CA, PPP2R2D, PRKAG2, PSMD4, PTK2B, RBM15B, RUSF1, SNCA, SYNRG,
TGM2, TRIM13, UBE2C, ZNF787, ZNF839, ZNF93, ZNHIT1, ZNRF4, ZP2, ZRSR2, ZWILCH

Down-regulated or lower (60):
- ACOX1 (acyl-CoA oxidase 1)
- ANKRD1 (ankyrin repeat domain 1)
- APMAP (adipocyte plasma membrane associated protein)
- ARFGAP1 (ARF GTPase activating protein 1)
- ASXL2 (ASXL transcriptional regulator 2)
- ATXN2L (ataxin 2 like)
- BCL7A (BAF chromatin remodeling complex subunit BCL7A)
- BUB1B (BUB1 mitotic checkpoint serine/threonine kinase B)
- C11orf71 (chromosome 11 open reading frame 71)
- C14orf93 (chromosome 14 open reading frame 93)
- C22orf31 (chromosome 22 open reading frame 31)
- CALU (calumenin)
- CARTPT (CART prepropeptide)
- CCDC59 (coiled-coil domain containing 59)
- CCL18 (C-C motif chemokine ligand 18)
- CDC14B (cell division cycle 14B)
- CDKN2D (cyclin dependent kinase inhibitor 2D)
- CDS2 (CDP-diacylglycerol synthase 2)
- CFLAR (CASP8 and FADD like apoptosis regulator)
- CHD3 (chromodomain helicase DNA binding protein 3)
- CHRNA5 (cholinergic receptor nicotinic alpha 5 subunit)
- COL4A1 (collagen type IV alpha 1 chain)
- CRYZ (crystallin zeta)
- DCC (DCC netrin 1 receptor)
- DHX29 (DExH-box helicase 29)
- DNASE1L1 (deoxyribonuclease 1 like 1)
- DPY19L2P2 (DPY19L2 pseudogene 2)
- DSP (desmoplakin)
- ELAVL4 (ELAV like RNA binding protein 4)
- ELK4 (ETS transcription factor ELK4)
- ELOC (elongin C)
- ENPP1 (ectonucleotide pyrophosphatase/phosphodiesterase 1)
- FLJ11292
- FN1 (fibronectin 1)
- FXR1 (FMR1 autosomal homolog 1)
- GABRR2 (gamma-aminobutyric acid type A receptor subunit rho2)
- GFUS (GDP-L-fucose synthase)
- GRB10 (growth factor receptor bound protein 10)
- GRN (granulin precursor)
- HMOX1 (heme oxygenase 1)
- IL6ST (interleukin 6 cytokine family signal transducer)
- KEAP1 (kelch like ECH associated protein 1)
- KIAA0753 (KIAA0753)
- LILRB3 (leukocyte immunoglobulin like receptor B3)
- LY75 (lymphocyte antigen 75)
- MELK (maternal embryonic leucine zipper kinase)
- NHLRC2 (NHL repeat containing 2)
- NR2E1 (nuclear receptor subfamily 2 group E member 1)
- OR10J1 (olfactory receptor family 10 subfamily J member 1)
- PLA2G15 (phospholipase A2 group XV)
- PPBP (pro-platelet basic protein)
- PRCP (prolylcarboxypeptidase)
- RGS2 (regulator of G protein signaling 2)
- TARBP1 (tRNA guanosine 2 -O-methyltransferase TARBP1)
- TJP1 (tight junction protein 1)
- TM6SF1 (transmembrane 6 superfamily member 1)
- TMEM230 (transmembrane protein 230)
- UBE2L6 (ubiquitin conjugating enzyme E2 L6)
- WNT6 (Wnt family member 6)
- ZMYM2 (zinc finger MYM-type containing 2)
